Set: CPC015 MCF7 24H-tacrolimus-10.0
Species: Homo sapiens
Database: Enrichr library LINCS L1000 Chem Pert
Set type: genes differentially expressed after treatment with a drug or compound
Resource: https://clue.io/

Up-regulated or higher (19):
INF2, ATN1, GAR1, GRID2, CBLB, SLC27A3, ATXN7L1, MELK, ALDH7A1, TRIM13, ASRGL1, DICER1, DLEC1, SNCA, ATP6V0C, BBIP1, ADH5, ASB4, APOE

Down-regulated or lower (3):
- ARSD (arylsulfatase D)
- CD40 (CD40 molecule)
- COPS7B (COP9 signalosome subunit 7B)
